BRD-K83194053_4-(2-(6-chloroquinazolin-4-ylamino)ethyl)phenol CU-00000000029-2_A375_24.0_h_10.0_um
Homo sapiens, Harmonizome dataset LINCS L1000 CMAP Signatures of Differentially Expressed Genes for Small Molecules

Set type: small molecule perturbation
Association: gene-small molecule associations by differential expression of gene following small molecule perturbation
Measurement: gene expression by L1000 assay

Increased expression (67):
TCIM, ICAM2, CXCR4, SCGB2A1, MTA1, TMPRSS3, 1060P11.3, NPTX2, TIPARP, MAFF, CXCL8, DDAH1, PRSS23, CEP15, SLC7A11, CDKN1B, WNT5A, THBS1, DHRS2, NEBL, DHRS7, PCLO, VEGFA, CLDN3, ACP6,
SCGB1D2, MAGEA4, CTAG2, STEAP1, CCN2, DKK3, ALB, GPC3, FST, S100P, SMAD3, MAGEA12, ATF3, SKIC2, ASNS, TPSB2, SCGB2A2, CCN1, IGFBP3, LYZ, CPA3, CYP1B1, PEG3, TAGLN, KRT23,
MUC16, TBX3, CD24, MLPH, FBXL12, ADIRF, PTPRK, ESR1, RBP1, PCCB, DUSP22, ASS1, CYP4B1, PCSK1, TPSAB1, PCK2, CHAC1

Decreased expression (41):
- ACTB (actin beta)
- ADGRG1 (adhesion G protein-coupled receptor G1)
- ANKRD10 (ankyrin repeat domain 10)
- CA2 (carbonic anhydrase 2)
- CDC20 (cell division cycle 20)
- CDC25B (cell division cycle 25B)
- CDKN1A (cyclin dependent kinase inhibitor 1A)
- CEACAM6 (CEA cell adhesion molecule 6)
- COL4A5 (collagen type IV alpha 5 chain)
- CST3 (cystatin C)
- CYCS (cytochrome c, somatic)
- DSE (dermatan sulfate epimerase)
- E2F2 (E2F transcription factor 2)
- EFEMP1 (EGF-like fibulin extracellular matrix protein 1)
- EPB41L2 (erythrocyte membrane protein band 4.1 like 2)
- F13A1 (coagulation factor XIII A chain)
- FAM3C (FAM3 metabolism regulating signaling molecule C)
- FBN2 (fibrillin 2)
- FOLR1 (folate receptor alpha)
- HBB (hemoglobin subunit beta)
- HMGB3 (high mobility group box 3)
- HSPB8 (heat shock protein family B (small) member 8)
- IGFBP5 (insulin like growth factor binding protein 5)
- JADE2 (jade family PHD finger 2)
- KRT18 (keratin 18)
- LAMP3 (lysosome associated membrane protein 3)
- LMO3 (LIM domain only 3)
- MDFIC (MyoD family inhibitor domain containing)
- MKI67 (marker of proliferation Ki-67)
- PITX1 (paired like homeodomain 1)
- PLP2 (proteolipid protein 2)
- PPARD (peroxisome proliferator activated receptor delta)
- PRDX1 (peroxiredoxin 1)
- PRKCD (protein kinase C delta)
- S100A2 (S100 calcium binding protein A2)
- SERPINB9 (serpin family B member 9)
- SLC43A3 (solute carrier family 43 member 3)
- SORBS1 (sorbin and SH3 domain containing 1)
- STEAP3 (STEAP3 metalloreductase)
- TGM2 (transglutaminase 2)
- TPX2 (TPX2 microtubule nucleation factor)
